LJP008 HT29 24H-AZ20-10
Homo sapiens, Enrichr library LINCS L1000 Chem Pert

Set type: genes differentially expressed after treatment with a drug or compound
Resource: https://clue.io/

Up-regulated or higher (49):
CAP2, CCN1, CHI3L1, CIRBP, CITED2, CRISP3, CTSL, EGR1, ELANE, FBXO9, FZD7, GADD45B, GDF15, H2AC25, HSPB8, INAVA, ING3, KDM3A, KIF14, KIF20A, LCN2, MBTPS1, MT1F, MTSS1, MYLK,
NPDC1, NT5E, P4HB, PDK4, PDZK1IP1, PLAGL1, PLK1, PROM1, PRUNE2, PTCH1, PTPRN2, RDH11, RGS2, RPS4Y1, S100P, SCCPDH, SFRP1, SLPI, SQSTM1, SRPX, TOP2A, TUBA1A, WIPI1, ZDHHC11

Down-regulated or lower (42):
AKR1C1, AKR1C2, AKR1C3, AP2B1, AREG, ASPN, CALCA, CCDC86, CCL20, CCNE2, CDC42, CHN1, COL10A1, COL5A1, CTNND1, CTSK, CXCL5, CYB5A, ENAH, FABP5, GJA1, HACD3, HMGCS1, KCTD12, ME2,
MME, MMP12, NAT1, POSTN, PRPF4, PXMP2, SERPINF1, SMAD1, SULF1, TAF9, TAGLN2, TFRC, THBS2, TIMM17B, TIMP3, VCAM1, ZFP36L2
